# DPP-IV-IN-2

Organism: Homo sapiens
Source: Harmonizome dataset DeepCoverMOA Drug Mechanisms of Action
Set type: drug perturbation
Association: gene-small molecule associations by differential expression of gene following small molecule perturbation
Measurement: protein expression by mass spectrometry

High expression (98):
CST6, SBSN, AZGP1, COL18A1, SPIN4, LTBP3, COL12A1, AEN, ZNF624, SCD, SCG2, TGFB1, HMGCR, BMPR2, TNFRSF6B, IP6K2, CILP2, ZC3H14, MSH5, C1orf50, IFI30, ALPK1, IGFBP2, SSX2IP, PSAP,
STEAP3, CD320, IGFBP6, STK36, NUCB1, GID4, ZFHX2, CTSL, HS6ST2, KLHL25, CCND3, FAM114A1, TGFB1I1, ZNF227, MTR, ANKRD39, ZFPM1, PXYLP1, KIAA0232, PACRGL, TACSTD2, TMSB10, CTSV, OSTF1, TIMM10,
ARHGEF40, FAM171A2, ZNF445, DCLRE1C, TET2, KLK6, CYTH2, SLC41A3, NDFIP1, MRPL12, PFDN1, PRXL2A, MT1L, TENM2, SUCO, WDR90, IL17RB, RCAN3, SS18, FAM219B, ALKBH5, TMC6, ERO1B, OSBP2, NOTCH3,
KYAT1, SERPING1, SLC39A7, ARSD, BHLHE40, MYBL2, ABHD3, ZNF197, H2AC18, USP48, PFDN6, JPT1, LSM3, TFCP2L1, APBA3, COX5B, TPK1, CCHCR1, LTBP1, NEMP2, GALNS, FURIN, FARP2

Low expression (99):
- EPHA4 (EPH receptor A4)
- SH3YL1 (SH3 and SYLF domain containing 1)
- CELSR3 (cadherin EGF LAG seven-pass G-type receptor 3)
- TUB (TUB bipartite transcription factor)
- MARCHF7 (membrane associated ring-CH-type finger 7)
- PLEKHH2 (pleckstrin homology, MyTH4 and FERM domain containing H2)
- KMT2B (lysine methyltransferase 2B)
- PRAME (PRAME nuclear receptor transcriptional regulator)
- TTLL4 (tubulin tyrosine ligase like 4)
- SERBP1 (SERPINE1 mRNA binding protein 1)
- SNCA (synuclein alpha)
- CHCHD4 (coiled-coil-helix-coiled-coil-helix domain containing 4)
- CDCA4 (cell division cycle associated 4)
- NR1D2 (nuclear receptor subfamily 1 group D member 2)
- GALNT5 (polypeptide N-acetylgalactosaminyltransferase 5)
- CDKN3 (cyclin dependent kinase inhibitor 3)
- PPP4R4 (protein phosphatase 4 regulatory subunit 4)
- PISD (phosphatidylserine decarboxylase)
- TRMT2B (tRNA methyltransferase 2B)
- SLC6A17 (solute carrier family 6 member 17)
- DNAH5 (dynein axonemal heavy chain 5)
- KDM5B (lysine demethylase 5B)
- TMEM39B (transmembrane protein 39B)
- PARP16 (poly(ADP-ribose) polymerase family member 16)
- NEIL1 (nei like DNA glycosylase 1)
- RUNDC1 (RUN domain containing 1)
- DOP1A (DOP1 leucine zipper like protein A)
- LRFN1 (leucine rich repeat and fibronectin type III domain containing 1)
- FZD3 (frizzled class receptor 3)
- UBQLN2 (ubiquilin 2)
- POLR1D (RNA polymerase I and III subunit D)
- PTMA (prothymosin alpha)
- BHLHA15 (basic helix-loop-helix family member a15)
- BRWD3 (bromodomain and WD repeat domain containing 3)
- COL6A3 (collagen type VI alpha 3 chain)
- LAMA2 (laminin subunit alpha 2)
- ARID3B (AT-rich interaction domain 3B)
- ARL8A (ARF like GTPase 8A)
- INPP5J (inositol polyphosphate-5-phosphatase J)
- HMBOX1 (homeobox containing 1)
- C5 (complement C5)
- LRP11 (LDL receptor related protein 11)
- TEAD2 (TEA domain transcription factor 2)
- DNA2 (DNA replication helicase/nuclease 2)
- THEMIS2 (thymocyte selection associated family member 2)
- RALGAPA2 (Ral GTPase activating protein catalytic subunit alpha 2)
- NOMO1 (NODAL modulator 1)
- SRCIN1 (SRC kinase signaling inhibitor 1)
- YBX3 (Y-box binding protein 3)
- ATF1 (activating transcription factor 1)
- IFFO2 (intermediate filament family orphan 2)
- INHBA (inhibin subunit beta A)
- TEPSIN (TEPSIN adaptor related protein complex 4 accessory protein)
- TTYH2 (tweety family member 2)
- COX15 (cytochrome c oxidase assembly factor COX15)
- PRG4 (proteoglycan 4)
- ZNF593 (zinc finger protein 593)
- MKS1 (MKS transition zone complex subunit 1)
- GFOD2 (Gfo/Idh/MocA-like oxidoreductase domain containing 2)
- CCDC9B (coiled-coil domain containing 9B)
- MED29 (mediator complex subunit 29)
- ALDH8A1 (aldehyde dehydrogenase 8 family member A1)
- SRSF8 (serine and arginine rich splicing factor 8)
- RELCH (RAB11 binding and LisH domain, coiled-coil and HEAT repeat containing)
- CLIP4 (CAP-Gly domain containing linker protein family member 4)
- NOL12 (nucleolar protein 12)
- INPP5E (inositol polyphosphate-5-phosphatase E)
- SLC7A6 (solute carrier family 7 member 6)
- CPA4 (carboxypeptidase A4)
- CMPK2 (cytidine/uridine monophosphate kinase 2)
- ZNF436 (zinc finger protein 436)
- CFAP58 (cilia and flagella associated protein 58)
- CETN1 (centrin 1)
- ETAA1 (ETAA1 activator of ATR kinase)
- RFXAP (regulatory factor X associated protein)
- GPHRA (golgi pH regulator A)
- RFFL (ring finger and FYVE like domain containing E3 ubiquitin protein ligase)
- RHBDD1 (rhomboid domain containing 1)
- GPN3 (GPN-loop GTPase 3)
- RNF7 (ring finger protein 7)
- ARGLU1 (arginine and glutamate rich 1)
- SERINC1 (serine incorporator 1)
- SPTBN5 (spectrin beta, non-erythrocytic 5)
- STARD13 (StAR related lipid transfer domain containing 13)
- CCAR2 (cell cycle and apoptosis regulator 2)
- ARNT2 (aryl hydrocarbon receptor nuclear translocator 2)
- LRFN3 (leucine rich repeat and fibronectin type III domain containing 3)
- PAQR7 (progestin and adipoQ receptor family member 7)
- CCNC (cyclin C)
- TCEAL8 (transcription elongation factor A like 8)
- H3-3A (H3.3 histone A)
- CCDC85B (coiled-coil domain containing 85B)
- NFYA (nuclear transcription factor Y subunit alpha)
- MTRF1 (mitochondrial translation release factor 1)
- ATPAF2 (ATP synthase mitochondrial F1 complex assembly factor 2)
- ABHD10 (abhydrolase domain containing 10, depalmitoylase)
- KLF4 (KLF transcription factor 4)
- TMEM62 (transmembrane protein 62)
- CLNS1A (chloride nucleotide-sensitive channel 1A)

Link: https://pubchem.ncbi.nlm.nih.gov/compound/9209502
